Gene list: GSK1059615_SNU-1
Species: Homo sapiens
Database: Harmonizome dataset Tahoe Therapeutics Tahoe 100M Perturbation Atlas
Description: GSK1059615 perturbation in SNU-1 cell line (Tahoe Therapeutics)
Set type: drug perturbation
Association: gene-drug perturbation associations by differential expression of gene following drug perturbation
Measurement: gene expression by RNA-seq

Increased expression (100):
- PDE4B (phosphodiesterase 4B)
- RBMS3 (RNA binding motif single stranded interacting protein 3)
- PDE4D (phosphodiesterase 4D)
- B3GALT1 (beta-1,3-galactosyltransferase 1)
- HDAC9 (histone deacetylase 9)
- CITED2 (Cbp/p300 interacting transactivator with ED-rich tail 2)
- CPED1 (cadherin like and PC-esterase domain containing 1)
- EGFR (epidermal growth factor receptor)
- PCBP2 (poly(rC) binding protein 2)
- SOX6 (SRY-box transcription factor 6)
- N4BP2L2 (NEDD4 binding protein 2 like 2)
- FOXP1 (forkhead box P1)
- EFNA5 (ephrin A5)
- CRIM1 (cysteine rich transmembrane BMP regulator 1)
- NFAT5 (nuclear factor of activated T cells 5)
- TSC22D1 (TSC22 domain family member 1)
- GBE1 (1,4-alpha-glucan branching enzyme 1)
- ANXA1 (annexin A1)
- RPS2 (ribosomal protein S2)
- ENO2 (enolase 2)
- ASCC3 (activating signal cointegrator 1 complex subunit 3)
- MYO5A (myosin VA)
- GLI3 (GLI family zinc finger 3)
- DPYD (dihydropyrimidine dehydrogenase)
- RPL3 (ribosomal protein L3)
- LPP (LIM domain containing preferred translocation partner in lipoma)
- CRPPA (CDP-L-ribitol pyrophosphorylase A)
- CYB5B (cytochrome b5 type B)
- ENOX1 (ecto-NOX disulfide-thiol exchanger 1)
- EPS8 (EGFR pathway substrate 8, signaling adaptor)
- EEF1A1 (eukaryotic translation elongation factor 1 alpha 1)
- SDK1 (sidekick cell adhesion molecule 1)
- VMP1 (vacuole membrane protein 1)
- NBEA (neurobeachin)
- PPM1L (protein phosphatase, Mg2+/Mn2+ dependent 1L)
- ZNF438 (zinc finger protein 438)
- BMP10 (bone morphogenetic protein 10)
- CLIP1 (CAP-Gly domain containing linker protein 1)
- DUSP4 (dual specificity phosphatase 4)
- SAMD4A (sterile alpha motif domain containing 4A)
- SHC1 (SHC adaptor protein 1)
- ASH1L (ASH1 like histone lysine methyltransferase)
- VEGFA (vascular endothelial growth factor A)
- FER1L6 (fer-1 like family member 6)
- SSBP2 (single stranded DNA binding protein 2)
- INTS6 (integrator complex subunit 6)
- TEAD1 (TEA domain transcription factor 1)
- BACH2 (BACH transcriptional regulator 2)
- PDE7B (phosphodiesterase 7B)
- ZRANB3 (zinc finger RANBP2-type containing 3)
- TCF7L2 (transcription factor 7 like 2)
- GLS2 (glutaminase 2)
- TTC28 (tetratricopeptide repeat domain 28)
- MYOF (myoferlin)
- PHLDA1 (pleckstrin homology like domain family A member 1)
- XKR6 (XK related 6)
- RAB10 (RAB10, member RAS oncogene family)
- GSPT1 (G1 to S phase transition 1)
- ITGA10 (integrin subunit alpha 10)
- IGFBP3 (insulin like growth factor binding protein 3)
- RFC3 (replication factor C subunit 3)
- DIAPH3 (diaphanous related formin 3)
- CUX1 (cut like homeobox 1)
- HERC4 (HECT and RLD domain containing E3 ubiquitin protein ligase 4)
- BNIP3 (BCL2 interacting protein 3)
- BMP2K (BMP2 inducible kinase)
- RAD18 (RAD18 E3 ubiquitin protein ligase)
- KDM4C (lysine demethylase 4C)
- RPS6KA3 (ribosomal protein S6 kinase A3)
- MLLT10 (MLLT10 histone lysine methyltransferase DOT1L cofactor)
- STAU2 (staufen double-stranded RNA binding protein 2)
- SYNE2 (spectrin repeat containing nuclear envelope protein 2)
- MLIP (muscular LMNA interacting protein)
- SEPTIN9 (septin 9)
- HNRNPA1 (heterogeneous nuclear ribonucleoprotein A1)
- AEBP2 (AE binding protein 2)
- ZMAT3 (zinc finger matrin-type 3)
- MCPH1 (microcephalin 1)
- MACF1 (microtubule actin crosslinking factor 1)
- APLP2 (amyloid beta precursor like protein 2)
- SLC4A7 (solute carrier family 4 member 7)
- TIAM2 (TIAM Rac1 associated GEF 2)
- EXT1 (exostosin glycosyltransferase 1)
- SORBS2 (sorbin and SH3 domain containing 2)
- XIRP2 (xin actin binding repeat containing 2)
- SOX9 (SRY-box transcription factor 9)
- RPS18 (ribosomal protein S18)
- NCEH1 (neutral cholesterol ester hydrolase 1)
- UBE2R2 (ubiquitin conjugating enzyme E2 R2)
- ZZZ3 (zinc finger ZZ-type containing 3)
- CFAP44 (cilia and flagella associated protein 44)
- SPTAN1 (spectrin alpha, non-erythrocytic 1)
- CDK13 (cyclin dependent kinase 13)
- GLIS3 (GLIS family zinc finger 3)
- PRKDC (protein kinase, DNA-activated, catalytic subunit)
- HNRNPC (heterogeneous nuclear ribonucleoprotein C)
- TRAPPC8 (trafficking protein particle complex subunit 8)
- PTPRG (protein tyrosine phosphatase receptor type G)
- CPNE1 (copine 1)
- ARIH1 (ariadne RBR E3 ubiquitin protein ligase 1)

Decreased expression (100):
- PTMA (prothymosin alpha)
- GAPDH (glyceraldehyde-3-phosphate dehydrogenase)
- HSPA5 (heat shock protein family A (Hsp70) member 5)
- TPT1 (tumor protein, translationally-controlled 1)
- TMSB4X (thymosin beta 4 X-linked)
- AHNAK (AHNAK nucleoprotein)
- ERO1A (endoplasmic reticulum oxidoreductase 1 alpha)
- S100A6 (S100 calcium binding protein A6)
- HSP90B1 (heat shock protein 90 beta family member 1)
- RPS6 (ribosomal protein S6)
- ACTG1 (actin gamma 1)
- ZNF292 (zinc finger protein 292)
- GOLGA4 (golgin A4)
- RPL35A (ribosomal protein L35a)
- NAMPT (nicotinamide phosphoribosyltransferase)
- RBM39 (RNA binding motif protein 39)
- VCL (vinculin)
- ITGB1 (integrin subunit beta 1)
- EIF4A2 (eukaryotic translation initiation factor 4A2)
- PNISR (PNN interacting serine and arginine rich protein)
- FLNB (filamin B)
- PKM (pyruvate kinase M1/2)
- MINDY2 (MINDY lysine 48 deubiquitinase 2)
- RPS19 (ribosomal protein S19)
- KDM3A (lysine demethylase 3A)
- RPL34 (ribosomal protein L34)
- RPLP1 (ribosomal protein lateral stalk subunit P1)
- RTN4 (reticulon 4)
- GARS1 (glycyl-tRNA synthetase 1)
- HNRNPA2B1 (heterogeneous nuclear ribonucleoprotein A2/B1)
- PYGB (glycogen phosphorylase B)
- RPS27A (ribosomal protein S27a)
- CAMTA1 (calmodulin binding transcription activator 1)
- RPL12 (ribosomal protein L12)
- RPL13A (ribosomal protein L13a)
- GNAS (GNAS complex locus)
- PHIP (PHIP subunit of CUL4-Ring ligase complex)
- RPL19 (ribosomal protein L19)
- RPLP2 (ribosomal protein lateral stalk subunit P2)
- EML4 (EMAP like 4)
- RPS8 (ribosomal protein S8)
- HNRNPH1 (heterogeneous nuclear ribonucleoprotein H1)
- RPL32 (ribosomal protein L32)
- OGA (O-GlcNAcase)
- S100A10 (S100 calcium binding protein A10)
- MAP3K2 (mitogen-activated protein kinase kinase kinase 2)
- SERPINB1 (serpin family B member 1)
- NAP1L1 (nucleosome assembly protein 1 like 1)
- RPLP0 (ribosomal protein lateral stalk subunit P0)
- HNRNPU (heterogeneous nuclear ribonucleoprotein U)
- WSB1 (WD repeat and SOCS box containing 1)
- FTL (ferritin light chain)
- LDHA (lactate dehydrogenase A)
- B2M (beta-2-microglobulin)
- RPS24 (ribosomal protein S24)
- STAT1 (signal transducer and activator of transcription 1)
- PGK1 (phosphoglycerate kinase 1)
- CD55 (CD55 molecule (Cromer blood group))
- HDLBP (high density lipoprotein binding protein)
- CACNB4 (calcium voltage-gated channel auxiliary subunit beta 4)
- PFN1 (profilin 1)
- RRBP1 (ribosome binding protein 1)
- NUCKS1 (nuclear casein kinase and cyclin dependent kinase substrate 1)
- COG5 (component of oligomeric golgi complex 5)
- RPL26 (ribosomal protein L26)
- ADAM10 (ADAM metallopeptidase domain 10)
- HSP90AB1 (heat shock protein 90 alpha family class B member 1)
- RPL9 (ribosomal protein L9)
- HSPD1 (heat shock protein family D (Hsp60) member 1)
- ARID4B (AT-rich interaction domain 4B)
- TAF1D (TATA-box binding protein associated factor, RNA polymerase I subunit D)
- RPS23 (ribosomal protein S23)
- PARP4 (poly(ADP-ribose) polymerase family member 4)
- TXNRD1 (thioredoxin reductase 1)
- QKI (QKI, KH domain containing RNA binding)
- TNFRSF11B (TNF receptor superfamily member 11b)
- RPL23 (ribosomal protein L23)
- S100A4 (S100 calcium binding protein A4)
- EIF1 (eukaryotic translation initiation factor 1)
- UBR5 (ubiquitin protein ligase E3 component n-recognin 5)
- FUS (FUS DNA/RNA binding protein)
- RAB1A (RAB1A, member RAS oncogene family)
- SMNDC1 (survival motor neuron domain containing 1)
- ARFGEF2 (ARF guanine nucleotide exchange factor 2)
- ROCK1 (Rho associated coiled-coil containing protein kinase 1)
- SCD (stearoyl-CoA desaturase)
- FBXO11 (F-box protein 11)
- RPS25 (ribosomal protein S25)
- LOC112694756 (uncharaterized LOC112694756)
- CALM2 (calmodulin 2)
- MYL12B (myosin light chain 12B)
- HSPB1 (heat shock protein family B (small) member 1)
- CDC73 (cell division cycle 73)
- SEC23A (SEC23 homolog A, COPII component)
- RPL31 (ribosomal protein L31)
- RBM25 (RNA binding motif protein 25)
- TXNIP (thioredoxin interacting protein)
- RNF145 (ring finger protein 145)
- TMSB10 (thymosin beta 10)
- AP3B1 (adaptor related protein complex 3 subunit beta 1)
